Supplemental, PMC6207718 (Tablesupplemental)
Homo sapiens, Enrichr library Table Mining of CRISPR Studies

Study: PMC6207718
Set type: hits from tables of published CRISPR screens

Genes (400):
AAK1, ABCB11, ABHD16A, ABI3BP, ACTN4, ACVR2A, ACVR2B, ADAD1, ADAM17, ADAMTS9, ADCY3, ADCY9, ADCYAP1R1, ADGRA1, ADGRB3, ADNP2, AGAP1, AGL, AGO1, AGPAT1, AGPAT3, AHNAK, AKAP10, AKAP9, ALDH3B1,
ALDOB, ALPK3, AMFR, AMPD1, AMPD2, ANKLE2, ANKRD10, AP2A2, AP4E1, APBB2, APP, ARHGAP33, ARHGEF1, ARHGEF12, ARID1B, ARID4A, ARL8B, ARMC7, ATF6B, ATP2B1, ATP8B2, B2M, B3GALT2, BACH1, BAIAP2,
BARX2, BBOX1, BBS4, BBS7, BEST2, BICDL1, BMI1, BPIFA3, BRMS1, BRPF3, C12orf57, CA4, CACHD1, CAMK2B, CAMSAP3, CANT1, CAP2, CAPZA2, CASC3, CASKIN1, CBL, CCDC134, CCDC39, CCL22, CCNT2,
CDC14A, CDC34, CDC42BPB, CDH23, CDK4, CDON, CELF2, CEP55, CERT1, CFAP206, CFAP53, CHIC2, CHN1, CHP2, CHPT1, CHRNB2, CHST14, CHST5, CHTF18, CKAP4, CNR1, CPSF3, CPT2, CRTC3, CSF3R,
CTDSPL2, CTNNBIP1, CTSD, CWC27, CYP2U1, CYRIB, DBN1, DCUN1D3, DDR1, DDX27, DDX39A, DDX6, DENND2D, DIP2B, DLK1, DNAAF4, DNAH5, DNAJA1, DNAJA2, DNAJB12, DNAJC16, DNAJC21, DNAL4, DNMT3A, DOCK6,
DPY19L1, DSCC1, DYNC1LI1, DYNLRB2, ECM1, EDAR, EDC3, EGR1, EHD1, EIF4ENIF1, ELF3, ELOVL6, EMB, EMC7, EOGT, EPB41, ERP44, ETHE1, EXOC6, EYA1, FAM13B, FANCI, FBP2, FBXL16, FBXL20,
FBXO30, FBXW8, FBXW9, FCER1G, FMNL3, FRRS1, FRRS1L, FSCN1, FZD3, GCK, GDE1, GGNBP2, GLG1, GLT8D2, GNB5, GNG13, GNL3, GOPC, GORASP1, GPC2, GPSM2, GREM2, GTPBP2, GTPBP3, HACE1,
HECW2, HEG1, HIGD2A, HIPK2, HMGA1, HMGN2, HMGXB3, HNRNPAB, HOXB13, HP1BP3, HPSE2, HSD17B4, HSF1, HTR1B, IFT80, IKBKB, ING2, IPO7, ITGA8, ITPR1, JAM3, JMJD1C, KAT14, KATNA1, KDM4B,
KDM5B, KDM8, KLHL21, KLHL29, KMT5B, KNTC1, KPNA2, KRT2, KRT5, KYAT1, LAPTM4B, LHX6, LIMA1, LIMCH1, LORICRIN, LPIN2, LRAT, LRRC49, LRRFIP1, LTBP1, LYPD3, LYPD6, LYST, MAP3K1, MBOAT7,
MBTD1, MDK, MFSD2A, MICU1, MMACHC, MRM1, MTHFD2, MYB, MYBPHL, NAV2, NCBP3, NCOA3, NCOA6, NCS1, NECTIN4, NEDD4L, NFAT5, NGFR, NHLH1, NME7, NPC1, NR1D1, NR2C2, NSD3, NSUN2,
NTRK2, NUCKS1, OTUD6B, OVOL1, P4HB, PADI2, PARP1, PATL1, PAWR, PAX7, PCDH9, PCSK1, PDPN, PDS5B, PDZK1, PDZRN3, PFDN6, PHF20, PHKG2, PIK3CB, PNPLA1, POC1A, POMC, PPP2CB, PPP6R2,
PPTC7, PRKAB1, PRKAB2, PRKG1, PRMT3, PRMT7, PTMS, PTPRD, PXDN, RAB32, RAB40C, RAI14, RALA, RAPH1, RASSF8, RBL1, RBL2, RBM26, RDX, RFX7, RHBDF1, RHBDL1, RHBDL3, RIIAD1, RNF10,
RNF31, RNF38, ROBO4, ROCK1, RRP8, RSAD1, RSPH9, RUNDC1, S100A14, S100A6, SATB1, SATB2, SBK1, SCAPER, SEMA3F, SEMA6A, SETBP1, SIRT1, SKIDA1, SLC1A3, SLC20A2, SLC24A4, SLC25A21, SLC38A2, SLC39A14,
SLC6A2, SLC7A7, SLX4, SMOC1, SMPD4, SMURF2, SNAI2, SNX18, SNX27, SORT1, SOSTDC1, SPART, SRC, SRRM4, SRSF4, STAMBP, STK38, STOX2, SUMO1, SYT1, TAPBPL, TBCK, TBR1, TCF4, TDO2,
THRA, TIPARP, TMCO1, TMCO6, TMEM131L, TMEM184B, TMEM209, TMEM222, TMEM9B, TMTC3, TNFRSF9, TOX3, TRIB1, TRIB2, TRIM59, TRMT1, TRPC4AP, TUSC3, TWIST2, TXLNA, UBE2B, UBE2O, UBLCP1, UBR2, UBXN2A,
UHRF2, UNC13B, UNK, USF3, USP19, USP3, VAMP3, VANGL1, VAX1, VDAC1, WDR3, WFDC2, XPNPEP1, XPOT, YDJC, YWHAZ, ZBED4, ZBTB46, ZHX3, ZMYND11, ZNF260, ZNF346, ZRANB1, ZSCAN10, ZSCAN21
